Valproic Acid-1340 mg/kg in Water-Rat-Liver-5d
Rattus norvegicus, Enrichr library DrugMatrix

Set type: genes differentially expressed in rat or human cells and tissues after a compound
Resource: https://ntp.niehs.nih.gov/drugmatrix/

Up-regulated or higher (318):
Lgals3bp, Fgb, Wfdc2, Vps51, Amacr, P2rx2, Serp1, Plaat3, Eef1b2, Prdx1, Nme1, Irgm, Tpsb2, Uox, G6pd, Mecp2, C9, Shmt2, Stx1b, Mcee, Tap1, Fth1, Slc10a1, Atp5mc3, Eci3,
Ephx1, Sdc2, Rbm25l1, Cdc42, Odc1, Adam10, Rps3a, Numb, ARD1, Fkbp1a, Prodh1, Lamtor1, Ubl4a, Gatad2b, Tuba1b, Ephx2, Comt, Nipsnap1, C8b, Lyz2, Cyp17a1, Me1, Sds, Slc7a7, Ndufb8,
Lrp1, Slc2a2, Asic3, Bri3, Mtch2, Acadvl, Atp5mc2, Ang, Creg1, Clpp, Glyatl2, Rai14, Cox17, Psmb2, RGD1565157, Oas1k, Ghdc, Cib1, Gldc, Atp5mc1, Nptxr, Serpina3n, Tmem126a, Mrnip, Uso1,
Usp3, Gfra3, Atp5pb, Hp, Plau, Pbld1, Chrna1, Spcs3, Mtarc1, Tnfsf12, Pemt, Acly, Adra1b, Hadhb, Cpb2, Pabir1, Pkd2, S100a4, Dus1l, Sod1, Nrbp2, Hmga2, LOC100910973, Hprt1, Ptgis,
Cox7b, Psmb10, Baat, Bsg, Samm50, Aif1, Ccr5, Tmem176a, Msmo1, Slc27a2, Plac8, Otc, Ciao2a, S100b, Trnt1, Dapk1, Serpini2, Psmb7, Smim14, Stat1, Pgap6, Npy1r, Cyp51, Ppa1, Fcgr3a,
Hacl1, C18h18orf32, Gsta3, Higd2a, RGD1561181, Kcna2, Cdc45, Cisd1, Ccng1, Rpl32, Acadm, Slc6a18, Leng9, Cyb5a, Ace, Ap2b1, Gdf15, Sult1b1, Hspb3, Arf5, Dhrs1, Rpl39, Ywhag, Slc17a5, Cstb,
G0s2, Gc, Azgp1, Capn15, Degs1, Prpsap2, Mtarc2, Polr2c, Fads2, Tat, Ppp4r3a, Hpn, Fasn, Psme1, Pfkfb1, RT1-Da, Nme3, Psmb3, Serpina3m, Sdf2l1, Trap1, Masp2, Fmc1, Fkbp11, Sparc,
Acaa1b, Orm1, Tmt1a, Srsf5, Sc5d, Rnf114, Grhpr, Atp5po, Khk, Apoe, Upb1, Dusp2, Hspa8, Mfsd2a, Hmgcr, Swi5, Rrp7a, Rps11, Tsku, Psmd11, Cox19, Acox1, Irf9, Txn1, Ppm1f,
Gss, C4bpa, Sar1b, Bckdhb, Adora1, Pnp, Copb2, Mgst1, Pi4kb, Nedd8, Eif2s1, CES5, Usp2, Tmem205, Cd302, Mrps24, Cyp2e1, Cyp2c6, Stap2, Apoc1, Gmppa, Irf7, Atp5f1c, Apobec1, Mrpl16,
Tnf, Decr1, Psmc4, Gtf2b, Iah1, Amigo3, Stat2, Mrpl17, Pxmp2, Cops9, Agxt2, UGT1A6, Acox2, Pfdn1, Lamp1, Psmb9, Cox14, Clybl, Ube2l6, Myd88, Pdia4, Klc4, Cyp3a23-3a1, Uqcc2, Gemin6,
Usp18, Nupr1, Vps29, Smad5, Sdhb, Rnls, Pnpt1, Ivd, Ndufb11, Urah, Mobp, Foxa3, Alas1, Serping1, Cideb, Echdc2, Adh1c, Adtrp, Ndufaf8, Naxe, Acaa2, Slpi, Pdk1, Nradd, Fabp7,
Prkd3, Fh, Rpl10, Psmd13, Manf, Id3, Vps33b, Trappc6a, Unc5a, Btbd2, Ppp1ca, Polr2i, Cyp2c22, Acsl1, Cxcl9, Mat1a, Cuta, Gda, Tpt1, Acat1, Abtb2, Fabp1, Tst, Rps15, Rpl10a,
Erp29, Tbca, Tmem50a, Mgat3, Mcpt1, Mrps5, Ostf1, Ehhadh, Katnbl1, Grpr, Haao, Pklr, Arhgap8, Mrps11, Prlr, Eif4a1, Rpl18, Mvd

Down-regulated or lower (282):
Vegfa, Erlin1, Tprg1l, Ece1, Cyp3a18, Cyp2c11, Cyp4f6, Selenbp1, Insig2, Hibadh, Crym, Pgrmc1, Rps19, Ndufb7, Dcxr, Son, Tmed7, Lcat, Abcc6, Ahcy, Mbl1, Ubl3, Carhsp1, Mrps23, Inmt,
Bkgd, C5l1, Selenop, Reep6, Ctsc, Anapc11, Ninj1, Xylb, Churc1, Alcam, Canx, Mpp1, Gbe1, Tfam, Smpd1, Pacc1, Rpl12, Tars1, Wbp1l, Serpina11, Cfi, Macroh2a1, Tmem150a, Eif5, Cbs,
Furin, Pfdn5, Mrps33, Agt, Cmpk1, Eef2, Tsc22d1, Spp2, Egfr, Lypla2, Maob, Atp5f1a, Pcbp1, Tcp1, Ces1c, Nr1h4, Immt, Tmub1, Lman1, Apoa2, Uba2, RGD1564906, Pgk1, Vdac3, Pon1,
Diaph1, As3mt, Hectd1, Pigr, Tacr1, Pkdcc, Ddc, Mrps7, Gnmt, Zfp36l1, Tmem97, Babam2, SULT1C1, Pecr, Mpnd, Prph, Rps8, Chpt1, Phb2, Macrod1, Cyp1a2, Depp1, Cyp2f4, Tram1, Uqcrh,
Pnrc1, Nfib, Cpt1a, Csad, Ybx3, Nrep, Hmgn1, Ccl6, Rnf130, Sert1, Pgrmc2, Akr1a1, Ldhal1, Rack1, Asgr1, Mxd4, Nfe2l2, Sypl1, Cdh17, Cyp2a2, Stmn1, Slc22a1, Hsd17b6, Tgoln2, Rnase4,
Ankrd13c, Timm10, Dgat2, Ugt2b15, Ftcd, Map2k5, Csrp1, Aldh3a2, Apoa5, Rpsa, Prdx4, Xpo7, Gusb, Psma6, Dyrk2, Fbp1, Id2, Pon2, Clec4f, Nme2, Mal2, C13h1orf115, Klf9, Slc39a8, Glul,
Slc25a30, Hnrnpm, Popdc2, Rab5if, Itih4, Notch2, Tmed9, Avpr1a, Hrg, Mdh2, Tubb4b, Araf, Psmd2, Hao2, Mfn2, RGD1563521, C4bpb, Nlgn2, Vtn, Acads, Ldha, Ndufa5, Rida, Clta, Rbp1,
Sult1e1, C2, Psmc2, Serpina3c, Ctla2a, Mrpl43, Adora3, Rbbp7, Pck1, Lamtor2, Tmem11, Marchf6, Ltap1, Kynu, Alas2, Dync1i2, Stac3, Fetub, Gjb1, Cdc50a, Atp2b1, Rad23b, Cxxc5, Gars1, C3,
Akr7a3, Pop5, Rbis, Cxcl12, Havcr1, Nomo1, Akr1c14, Rcbtb2, G6pc1, Kank1, Ip6k1, Fcgrt, Apcs, Hspa5, Plbd2, HSD3B, Papss2, Pah, Nt5e, Tagln2, Rpl23, Clpx, Stt3b, Cul3, Acadl,
Adss2, Zfand6, Gstt3, Isca2, Ei24, Pts, Glod5, Mpc1, Cept1, Atp6ap2, Urod, Tspan12, Selenof, Gckr, Ctsf, Slc6a13, Zc3h15-ps3, Osgin1, Irf2bpl, Ca3, Rnf19a, Snw1, H1f0, Ammecr1l, Aadac,
Nedd4, Stard10, Dram2, Itih3, Mgat4b, Hnrnpk, Nipsnap3a, Sigmar1, Sult1a1, Icam1, Rpp14, Ube2b, Gstm1, Abhd2, Rpl6, C17h6orf62-ps1, Oaf, LOC100125365, Plk2, Fyttd1, Ndufb10, Sult2a1, Tln2, Rnf128, Ugp2,
Sephs2, Cth, Cela1, Tbce, Lamp2, Ppp1r3c, Gamt
